Organism: Homo sapiens
Source: Enrichr library LINCS L1000 CRISPR KO Consensus Sigs
Set type: genes differentially expressed after knockdown, knockout, mutation or overexpression of the named gene
Resource: https://maayanlab.cloud/sigcom-lincs/#/Download

Up-regulated or higher (244):
MTCL1, RASSF2, PTX3, SPINK4, RFTN1, GSTA1, MEIS2, NRP1, EFEMP1, RPL36, RPS26, CA2, SLC6A8, ABCG1, P3H2, RRBP1, ADIRF, MT1HL1, NR3C1, MAP3K7CL, ADAMDEC1, FBN2, ECI2, DKK1, CLU,
MSLN, MMP12, COL9A2, MT1M, PCGF1, SERPINE2, CST3, FN1, PEG10, CLC, GPX1, QSOX1, MT1E, MT1H, AXL, TCF7L2, RRS1, KRT18, ODC1, AMOTL2, LAMP5, CARD10, PRR7, COQ8A, PRKCQ,
TOX, WASHC4, CRLF1, ACTA1, ASPN, BPIFA1, NLRP2, PLA2G4A, TFPI2, DLX2, DNAJA3, MMP2, MNDA, SLURP1, MUC5AC, CLIC3, RHOF, PLAUR, TNNI2, P4HB, MT1G, POSTN, RABAC1, ADGRG6, ALDH3B1,
TFEB, NNMT, ID1, EHD2, IGFBP2, BDKRB1, ARHGEF2, MS4A3, TOB1, LYZ, CTSA, TNNT1, CD40, AKR7A3, PRTN3, VCAM1, EIF5A, GNG11, VAMP8, CRIP1, REG1A, PDGFD, HTATIP2, HOMER3, COL9A3,
CYBRD1, RNH1, SDF4, SPIB, GPRC5A, CXCR5, CD70, VIM, SIK1, IMPA2, PMM2, CD83, TESC, NOSIP, IL32, SERF2, KCNK5, GOLM1, MEIS1, COX7A2L, CDK18, BCL11A, FKBP10, RNF130, MYH2,
TLE4, FXYD3, SRGN, SIRT3, CD9, EXT1, MEX3D, TNNI1, USP13, FKBP4, TNNC2, CEACAM6, ELANE, LSR, MYL1, ORC1, SORBS3, SLC3A1, USP36, CFD, TGFA, MB, ABCC3, SFRP1, PLXNA2,
PRAME, PRSS3, TIMP1, MT1F, SDC4, KRT81, CREB3L2, CES2, MT1X, RNASE2, CA12, CXCL14, PDIA3, HTRA1, TP53I3, SSR4, BCL2A1, PDK2, NOTCH1, BGN, CCL17, TPM2, PCNA, ATRAID, EPHX1,
SPP1, ZHX2, ALDH3A2, SNRPB, CSF2RB, ENO3, PTMS, S100P, PMP22, NETO2, PNMA2, LRP5, TTN, HSD11B2, PPP1R13B, SLC17A3, NDFIP1, POLR2I, TFF3, MT2A, STXBP2, PDGFC, LOXL2, COL2A1, GRHPR,
MRC2, G6PD, FSTL1, HGSNAT, DSTN, SERPINB2, LTBP1, NAV2, KRT8, CRABP1, SQOR, FGFR1, CYP27B1, CAPG, CDKN1C, CCR7, TNFSF9, MYL6B, PAM, ECHDC3, SIRPA, EEF1A2, TMEM158, LTB, AKR7A2,
TNS3, RNF5, PLA2G10, TYROBP, LGALS1, PHACTR2, COTL1, RPL39L, SPINT2, HDHD5, AZU1, PIGB, SNX11, TMEM14B, TGFB1I1, CHGB, STAR, POLR2L, TBXA2R

Down-regulated or lower (242):
ACTA2 ADAMTS1 ADD3 ADGRG2 ADO AK4 AMPH AP1S2 APOB APOD APOL1 ASAH1 ASRGL1 ATF3 ATP6V1C1 AVL9 AZIN1 BARD1 BCHE BHLHE41 C4BPA CADPS2 CALCA CALCB CASP10
CBX3 CCNA2 CCND2 CCNG1 CD38 CD99 CDC42SE1 CDO1 CEMIP CFH CHL1 CHRDL1 CIAO3 CLEC7A CLGN CP CPVL CRK CSGALNACT1 CSPG5 CSRP2 CTH CXADR CYP1B1 DBI
DCLK1 DEPTOR DLGAP5 DMTF1 DNM1L E2F2 EDNRB EGR2 EGR3 EHF EIF5 ELOVL2 EPB41L2 ETS2 EVL FABP7 FAM107A FAM169A FGL2 FOS GAS2 GBP1 GBP2 GIMAP6 GLDC
GOLGA8A GPC3 GPER1 GPM6B GPNMB GYG2 HEATR1 HIGD1A HLF HMGCS1 HNRNPA2B1 HOMER1 HP HSD17B2 HSD17B4 HSPA8 IDH2 IFI16 IFI44 IFI44L IGFBP1 IL13RA2 IL17RB IL33 INPP5F
IRS1 ITM2A ITPR3 JAK1 KANK1 KANK2 KBTBD2 KHDRBS3 KIF5C KLK6 KRAS KRT14 KRT15 KRT17 KRT19 LAP3 LBP LCN2 LIMK2 LPAR6 LTF LYPLA1 MAFB MAN1A1 MAPK6
MAPKAPK5 MELK MET MFAP3L MMP10 MYO5C NAMPT NBN NEFH NELL2 NLGN4X NPDC1 NPTX2 NPY1R NR2F1 NRCAM NRN1 NSG1 OLFM1 PECR PEX11A PID1 PIK3R1 PLAC8 PLAT
PLXNC1 PNN POLE2 PRKCB PRKCH PROM1 PRR5L PSAT1 PTBP3 PTGS2 PTN PUF60 QPRT RAPGEF2 RARRES1 RBM3 RBM47 RBM5 RBPMS REEP1 RELN RHOBTB3 RNF144A RTN1 S100A12
S100A2 S100A9 SATB1 SC5D SCGB2A2 SCML1 SCYL3 SDC2 SELENOP SELL SERINC5 SERPINF1 SGMS1 SKP2 SLAMF7 SLC15A2 SLC17A7 SLC19A2 SLC1A1 SLC1A3 SLC38A2 SMARCE1 SMC1A SNAP25 SNAP91
SNTB2 SORBS1 SORL1 SPA17 SPON1 SRPK2 SRR SSBP2 ST6GAL1 ST6GALNAC2 STEAP1 STK10 STUB1 SUV39H1 SV2B SYT1 TAC1 TBC1D9 TDO2 TIMP4 TLR4 TMED5 TMOD1 TNC TNFSF10
TOP2A TOP2B TRAF5 TRIB2 TSPAN13 TSPAN8 TSPYL5 TTC9 VCL VPS37B VSNL1 WFS1 YWHAB ZIC1 ZKSCAN1 ZNF432 ZNF443

Set: IGF1R
